Organism: Homo sapiens
Source: Enrichr library LINCS L1000 Chem Pert
Set type: genes differentially expressed after treatment with a drug or compound
Resource: https://clue.io/

Up-regulated or higher (56):
- AHCYL2 (adenosylhomocysteinase like 2)
- BBS4 (Bardet-Biedl syndrome 4)
- NFIL3 (nuclear factor, interleukin 3 regulated)
- DPYD (dihydropyrimidine dehydrogenase)
- ADRA1A (adrenoceptor alpha 1A)
- EIF4B (eukaryotic translation initiation factor 4B)
- ABHD2 (abhydrolase domain containing 2, acylglycerol lipase)
- COL4A3 (collagen type IV alpha 3 chain)
- TSPAN3 (tetraspanin 3)
- CHTOP (chromatin target of PRMT1)
- DNAH3 (dynein axonemal heavy chain 3)
- AAK1 (AP2 associated kinase 1)
- YJU2 (YJU2 splicing factor homolog)
- NRIP1 (nuclear receptor interacting protein 1)
- CRIM1 (cysteine rich transmembrane BMP regulator 1)
- CDC14B (cell division cycle 14B)
- AP1M2 (adaptor related protein complex 1 subunit mu 2)
- CTDSP1 (CTD small phosphatase 1)
- AKR1B1 (aldo-keto reductase family 1 member B)
- EDEM3 (ER degradation enhancing alpha-mannosidase like protein 3)
- CLN5 (CLN5 lysosomal BMP synthase)
- DLGAP4 (DLG associated protein 4)
- AMZ2 (archaelysin family metallopeptidase 2)
- ADAMTS2 (ADAM metallopeptidase with thrombospondin type 1 motif 2)
- EHMT1 (euchromatic histone lysine methyltransferase 1)
- SLC35F6 (solute carrier family 35 member F6)
- CPNE6 (copine 6)
- CCL27 (C-C motif chemokine ligand 27)
- LILRB3 (leukocyte immunoglobulin like receptor B3)
- ACOX1 (acyl-CoA oxidase 1)
- HK1 (hexokinase 1)
- ACTB (actin beta)
- CMKLR1 (chemerin chemokine-like receptor 1)
- ADRB3 (adrenoceptor beta 3)
- AKAP1 (A-kinase anchoring protein 1)
- CTDP1 (CTD phosphatase 1)
- BMP2K (BMP2 inducible kinase)
- TIMELESS (timeless circadian regulator)
- B3GALT2 (beta-1,3-galactosyltransferase 2)
- FXYD6 (FXYD domain containing ion transport regulator 6)
- APMAP (adipocyte plasma membrane associated protein)
- CSNK1A1 (casein kinase 1 alpha 1)
- RPL23AP7 (ribosomal protein L23a pseudogene 7)
- ACO2 (aconitase 2)
- CCL18 (C-C motif chemokine ligand 18)
- ASIC2 (acid sensing ion channel subunit 2)
- H3C11 (H3 clustered histone 11)
- ATP2B1 (ATPase plasma membrane Ca2+ transporting 1)
- DNTTIP2 (deoxynucleotidyltransferase terminal interacting protein 2)
- TBC1D1 (TBC1 domain family member 1)
- CAPZA2 (capping actin protein of muscle Z-line subunit alpha 2)
- ARL2BP (ARF like GTPase 2 binding protein)
- NPRL3 (NPR3 like, GATOR1 complex subunit)
- B9D2 (B9 domain containing 2)
- ADAM18 (ADAM metallopeptidase domain 18)
- DKK3 (dickkopf Wnt signaling pathway inhibitor 3)

Down-regulated or lower (60):
PGAM1, MEIS3P1, DTX2, CBLL1, ZNF821, HUS1, PRKCI, COCH, NPR2, INF2, BMP1, PSG1, ACO2, PPP6R1, CCNC, ASRGL1, IDUA, OSBPL7, CEP76, INTS9, MVB12B, ARID4B, L1CAM, SOX11, TAFAZZIN,
IL17RC, FSD1, IFNA14, CHRD, COIL, ALPG, MARS1, PPP2R5D, INO80B, AOX1, ZNF174, ACTN2, GYG2, MTMR7, TGM1, CLPTM1, JMJD7, MAP2K2, SLC26A1, KIAA0509, TDRD3, CHML, ASMTL-AS1, RPS6KB1, PPP1R14B,
MPP3, SLC27A3, OR10J1, NCR3, FGA, STK38, CYP2E1, NBR1, OPRM1, ZZEF1

Gene set: CPD001 MCF7 6H-brinzolamide-10.0
